Gene list: CPC006 HT115 6H-thioridazine hydrochloride-10.0
Species: Homo sapiens
Database: Enrichr library LINCS L1000 Chem Pert
Set type: genes differentially expressed after treatment with a drug or compound
Resource: https://clue.io/

Up-regulated or higher (135):
AAK1, ABI2, ACAA2, ACD, ACTG1, ADH5, ADSL, AFF1, AKIRIN2-AS1, AKR1A1, ALDH7A1, AMDHD2, ANXA2P1, ANXA2P2, APBA1, APMAP, APOE, ARHGAP33, ARHGAP35, ARHGEF10, ARHGEF3, ARIH1, ASPN, ASRGL1, ATP2A3,
ATP5F1D, ATP6V1C1, ATRX, BATF, BHLHE40, BTD, CA14, CA4, CACYBP, CAPN10, CAPN9, CARMIL1, CAV2, CCDC15, CCDC33, CCDC40, CCL17, CCL25, CCND1, CDC14B, CDH3, CEP104, CEP76, CLTA, CPD,
CR2, CYP2C9, DCPS, DMWD, EN1, ERG, FBXO9, GJB3, GOSR1, GPATCH1, HACL2, HK2, HLF, HMGA2, HNF4G, HTR5A, HUNK, HUS1, HYAL4, IARS2, ID3, IDH3A, IGHM, IMPG1, IPO9,
JAG2, JPT2, KAT8, KBTBD11, KCNK5, KCNMA1, KRT31, LDLRAP1, LIMCH1, LMO4, LRPAP1, MACROH2A1, MARS1, MATR3, MEAK7, MEST, MOG, MTCL1, MVB12B, NOTCH1, NPHP4, NR3C1, NRG1, NTRK2, P2RY13,
P2RY2, PATJ, PAX4, PCLAF, PGAM1, PLCE1, PLEKHH3, POU3F2, PPFIBP2, PPIA, PPP1R7, PRPF18, PXMP2, RBCK1, RELB, SH3BP5, SIGLEC8, SLC27A3, SYK, TALDO1, TANC2, TAOK1, TAOK2, TAPBPL, TCP10L3,
TM4SF1, UCP3, VAV3, VIPAS39, ZKSCAN5, ZNF329, ZNF365, ZNHIT2, ZNHIT3, ZNHIT6

Down-regulated or lower (74):
WASF3 CA9 B3GALT1 CPOX FBRS CDC42BPA ARAP2 PLXNA1 ATXN7L1 CLDN11 GPATCH8 RXYLT1 BCLAF1 LOC100170939 CRYZL1 ALDH3B1 NUCB1 GTF2E2 SLC22A1 ELK4 ERC2 SIKE1 SSTR3 CLEC1B CIRBP
NOC2L BMP2K FARS2 GPLD1 ATG3 DCAF8 EFCAB14 LIPA EPB41L1 FERMT2 AGGF1 GGTLC2 GNAS CHD3 AKT1 EDNRA ANO10 ADCK2 LAMA3 CD86 ASB1 CDKN2D AHNAK DYNLL1 INSIG1
METTL4 CEP135 PTK2B ST7 RPS6 DSP KCND3 CSNK1A1 ACAT1 COPB2 CD207 FEV RPA1 ALDOA CCND3 GRK3 CDK7 EED ABCD1 RPAP1 PXN SLC3A2 CHST3 ACTL7A
